Organism: Homo sapiens
Source: Enrichr library Disease Perturbations from GEO
Set type: genes differentially expressed in disease samples or models against controls
Resource: http://www.ncbi.nlm.nih.gov/geo/

Up-regulated or higher (148):
- HSPA8 (heat shock protein family A (Hsp70) member 8)
- PTGER4 (prostaglandin E receptor 4)
- HSPA1A (heat shock protein family A (Hsp70) member 1A)
- FOLR1 (folate receptor alpha)
- RPL31 (ribosomal protein L31)
- TIPARP (TCDD inducible poly(ADP-ribose) polymerase)
- RPS6 (ribosomal protein S6)
- TMSB4X (thymosin beta 4 X-linked)
- EZR (ezrin)
- RGS18 (regulator of G protein signaling 18)
- ID2 (inhibitor of DNA binding 2)
- YPEL5 (yippee like 5)
- CD3D (CD3 delta subunit of T-cell receptor complex)
- RPL21 (ribosomal protein L21)
- RPL38 (ribosomal protein L38)
- EIF3E (eukaryotic translation initiation factor 3 subunit E)
- FAU (FAU ubiquitin like and ribosomal protein S30 fusion)
- LAPTM5 (lysosomal protein transmembrane 5)
- RPS3A (ribosomal protein S3A)
- RPS15A (ribosomal protein S15a)
- RPLP0P6 (ribosomal protein lateral stalk subunit P0 pseudogene 6)
- NPM1 (nucleophosmin 1)
- RPL17 (ribosomal protein L17)
- RPL19 (ribosomal protein L19)
- EIF5A (eukaryotic translation initiation factor 5A)
- CEBPD (CCAAT enhancer binding protein delta)
- ALYREF (Aly/REF export factor)
- RPS13 (ribosomal protein S13)
- RPS2 (ribosomal protein S2)
- F13A1 (coagulation factor XIII A chain)
- SRSF7 (serine and arginine rich splicing factor 7)
- ITM2B (integral membrane protein 2B)
- MNX1-AS1 (MNX1 antisense RNA 1)
- MT-ND3 (mitochondrially encoded NADH dehydrogenase 3)
- GPR183 (G protein-coupled receptor 183)
- DDIT4 (DNA damage inducible transcript 4)
- RGCC (regulator of cell cycle)
- GLIPR1 (GLI pathogenesis related 1)
- RPS17 (ribosomal protein S17)
- NCK2 (NCK adaptor protein 2)
- ODC1 (ornithine decarboxylase 1)
- KLF2 (KLF transcription factor 2)
- BTG2 (BTG anti-proliferation factor 2)
- EIF4A3 (eukaryotic translation initiation factor 4A3)
- RPL23A (ribosomal protein L23a)
- FTH1P5 (ferritin heavy chain 1 pseudogene 5)
- RPL27A (ribosomal protein L27a)
- IFNL2 (interferon lambda 2)
- INTS4 (integrator complex subunit 4)
- CAVIN2 (caveolae associated protein 2)
- SNHG29 (small nucleolar RNA host gene 29)
- RPS25 (ribosomal protein S25)
- EIF4G2 (eukaryotic translation initiation factor 4 gamma 2)
- SIK1 (salt inducible kinase 1)
- RPLP0 (ribosomal protein lateral stalk subunit P0)
- RPL4 (ribosomal protein L4)
- PPT1 (palmitoyl-protein thioesterase 1)
- UBB (ubiquitin B)
- GZMK (granzyme K)
- TNFAIP3 (TNF alpha induced protein 3)
- CCDC167 (coiled-coil domain containing 167)
- RPS5 (ribosomal protein S5)
- MSL2 (MSL complex subunit 2)
- AQP3 (aquaporin 3 (Gill blood group))
- LOC727820
- LOC100505937
- RPS4Y1 (ribosomal protein S4 Y-linked 1)
- PABPC1 (poly(A) binding protein cytoplasmic 1)
- TUBA1A (tubulin alpha 1a)
- HSPE1 (heat shock protein family E (Hsp10) member 1)
- IL7R (interleukin 7 receptor)
- GATA3 (GATA binding protein 3)
- DNAJA1 (DnaJ heat shock protein family (Hsp40) member A1)
- B2M (beta-2-microglobulin)
- PELI1 (pellino E3 ubiquitin protein ligase 1)
- SMURF1 (SMAD specific E3 ubiquitin protein ligase 1)
- RPL32 (ribosomal protein L32)
- PSME1 (proteasome activator subunit 1)
- KLRB1 (killer cell lectin like receptor B1)
- RPL36 (ribosomal protein L36)
- RPL13 (ribosomal protein L13)
- RPS11 (ribosomal protein S11)
- TOB1 (transducer of ERBB2, 1)
- MT-CO3 (mitochondrially encoded cytochrome c oxidase III)
- HSP90AB1 (heat shock protein 90 alpha family class B member 1)
- SNX27 (sorting nexin 27)
- RPL28 (ribosomal protein L28)
- IRF1 (interferon regulatory factor 1)
- NELL2 (neural EGFL like 2)
- PTMAP5 (prothymosin alpha pseudogene 5)
- ARRDC3 (arrestin domain containing 3)
- PRKAR2B (protein kinase cAMP-dependent type II regulatory subunit beta)
- RACK1 (receptor for activated C kinase 1)
- CCNL1 (cyclin L1)
- RPL18AP3 (ribosomal protein L18a pseudogene 3)
- SBDS (SBDS ribosome maturation factor)
- ACTBP9 (ACTB pseudogene 9)
- TXNIP (thioredoxin interacting protein)
- RPS18 (ribosomal protein S18)
- RPL41 (ribosomal protein L41)
- TUBB1 (tubulin beta 1 class VI)
- SLC2A3 (solute carrier family 2 member 3)
- PTMA (prothymosin alpha)
- HSP90AA1 (heat shock protein 90 alpha family class A member 1)
- WFDC21P (WAP four-disulfide core domain 21, pseudogene)
- UBC (ubiquitin C)
- H2AC19 (H2A clustered histone 19)
- GAPDH (glyceraldehyde-3-phosphate dehydrogenase)
- HSPH1 (heat shock protein family H (Hsp110) member 1)
- HNRNPK (heterogeneous nuclear ribonucleoprotein K)
- VIPR2 (vasoactive intestinal peptide receptor 2)
- LOC101927151
- DCAF6 (DDB1 and CUL4 associated factor 6)
- RPS16P5 (ribosomal protein S16 pseudogene 5)
- SRSF5 (serine and arginine rich splicing factor 5)
- C20orf203 (chromosome 20 open reading frame 203)
- ITPA (inosine triphosphatase)
- CCNH (cyclin H)
- RPL15 (ribosomal protein L15)
- RPL3 (ribosomal protein L3)
- RPL7A (ribosomal protein L7a)
- RPL12 (ribosomal protein L12)
- GOLGA8G (golgin A8 family member G)
- DNAJB1 (DnaJ heat shock protein family (Hsp40) member B1)
- RPL30 (ribosomal protein L30)
- RPS12 (ribosomal protein S12)
- RPL13A (ribosomal protein L13a)
- RPS27 (ribosomal protein S27)
- PSMC5 (proteasome 26S subunit, ATPase 5)
- RPS19 (ribosomal protein S19)
- HNRNPA1P10 (heterogeneous nuclear ribonucleoprotein A1 pseudogene 10)
- SH3BGRL (SH3 domain binding glutamate rich protein like)
- ATP1B3 (ATPase Na+/K+ transporting subunit beta 3)
- RPS14P3 (ribosomal protein S14 pseudogene 3)
- SNRPD2 (small nuclear ribonucleoprotein D2 polypeptide)
- RPL10A (ribosomal protein L10a)
- RPL9 (ribosomal protein L9)
- LOC100130429
- HUWE1 (HECT, UBA and WWE domain containing E3 ubiquitin protein ligase 1)
- SGK1 (serum/glucocorticoid regulated kinase 1)
- TPT1 (tumor protein, translationally-controlled 1)
- RPL10 (ribosomal protein L10)
- SLC2A14 (solute carrier family 2 member 14)
- RPL26 (ribosomal protein L26)
- CIB1 (calcium and integrin binding 1)
- RPS14 (ribosomal protein S14)
- RPL6 (ribosomal protein L6)
- H3-3B (H3.3 histone B)

Down-regulated or lower (452):
ABCG1 ABHD17A ABLIM1 ACTB ACTG1 ADAR ANAPC16 ANKH ANP32B ARHGAP45 ARHGDIB ARID5A ARL4C ARPC2 ATF4 ATP5F1B ATP5F1E ATP5ME ATP5MG ATP5MJ ATP5MK ATP5PO ATP6V1E1 ATP6V1G1 AUP1
BAG3 BCL2A1 BCL9L BHLHE40 BIRC2 BLOC1S2 BRSK1 BTBD1 BTG1 C12orf57 C19orf53 CALM1 CALM2 CAMLG CAPNS1 CATIP-AS1 CCDC59 CCL3 CCL4 CCL5 CCNI CCNK CCR7 CCT2 CD247
CD37 CD3E CD52 CD63 CD69 CD83 CD8A CD99 CDK17 CDKN2AIP CFL1 CHCHD2 CHD1 CHMP4B CIRBP CNBP COMMD6 CORO1A COX4I1 COX6C COX7A2 COX7C COX8A CPSF7 CRY1
CRYBG1 CSNK1D CSRNP1 CTDNEP1 CTDP1 CTSW CUL2 CWC15 CXCL8 CYTH1 CYTIP DAZAP1 DAZAP2 DCP1A DCTN3 DDX21 DDX39A DDX39B DDX47 DDX5 DENND6A DNAJC2 DPM1 DUS1L DUSP10
EEF1A1 EEF1D EEF1G EGR1 EIF1 EIF3D EIF3H EIF3M EIF4A2 EIF4H ELOF1 EPB41L4A-AS1 EPC1 ERH EVL FBL FGFBP2 FLNA FOSB FTH1 FTL FXYD5 GABARAPL3 GADD45A GNLY
GOLGA4 GOLGA6L5P GRB2 GTF2H3 GZMA GZMB GZMH GZMM H2BC12 H3P6 H4C3 HBA1 HBB HBG2 HCLS1 HECA HERC5 HERPUD1 HGS HIF1A HIGD2A HINT1 HLA-DRB5 HLA-E HLA-F
HLA-G HLA-J HMGN2 HNRNPA3 HNRNPH3 HSPA1B HSPA5 HSPA6 IDI1 IER2 IER3 IFIT2 IFIT3 IFITM1 IFITM2 IFITM3 IFNG IL10RA IL1B IL21R IL2RB IL2RG IL32 ILF2 IMP4
IRF2BP2 IRF2BPL IRS2 ISCU ITGAL ITGB2 ITK JMJD6 JMY JUN JUNB JUND KANSL2 KAT6A KDM3A KLF10 KRT10 LAMTOR5 LAP3 LAPTM4A LASP1 LEPROTL1 LGALS1 LINC00092 LINC00520
LINC01002 LITAF LMF2 LOC100289079 LOC100996255 LOC150776 LOC285074 LOC389199 LOC399491 LRRC47 LSM14A LSM7 LSP1 LUZP6 LYZ MAFF MATR3 MED15 METRNL MID1IP1 MIR1244-3 MKNK2 MLLT6 MMADHC MORF4L1
MORF4L2 MRFAP1 MRPS24 MSN MT-ATP6 MT-CO1 MT-ND2 MT-ND4 MTCH1 MXI1 MYH9 NACA4P NBPF10 NBPF11 NBPF14 NBPF15 NCOA4 NDRG1 NDUFA1 NDUFA12 NDUFA9 NDUFAB1 NDUFS3 NFKB1 NFKBIA
NFKBIZ NKG7 NOL11 NOP58 NPFFR1 NPIPA1 NPIPB5 NR3C1 NR4A2 NRAS NUCLEOLIN OASL OSBPL8 OST4 P2RY8 PABPC4 PAN3 PCED1B PDE4B PF4 PFDN5 PFN1 PGF PGGHG PHB2
PIH1D1 PKD1P1 PLEKHA2 PMAIP1 POM121C POTEKP PPP1CC PPP1R15A PPP1R15B PRF1 PRKCH PRPF8 PRR11 PSAP PSMA6 PSMB6 PTGES3 PTPRCAP PTPRO PUM1 RAB5IF RAC2 RAP1B RB1CC1 RBM23
RBM3 RBM38 RGPD8 RGS1 RHOG RNASEK RNF125 RNF166 RNF4 RNPS1 RPL11 RPL22 RPL23 RPL24 RPL27 RPL34 RPL35A RPL36A RPL36AL RPL37 RPL39 RPL7 RPL8 RPLP1 RPLP2
RPS15 RPS20 RPS21 RPS24 RPS26 RPS29 RPS3 RPS7 RPS8 RPSA RSL24D1 RSRC2 RTRAF RUNX3 S100A4 S100A8 S100A9 S1PR1 SARAF SCAF8 SEC61G SELENOK SERINC1 SERPINB2 SETD1B
SF3B5 SH3BGRL3 SHOC2 SKAP1 SKI SLC12A7 SLC25A3 SLC25A6 SLC38A2 SLC71A1 SLC7A5 SLIRP SLTM SMA4 SMAP2 SMG1P5 SMIM26 SNHG1 SNHG5 SNHG6 SNHG9 SNRPB SNRPG SNX9 SOD1
SON SPATA24 SPOCK2 SRP14 SRP19 SRP9 SRRM1 SRRT SSR2 STAU1 STK17A SUB1 SUMO2 SUN2 SUPT5H SYTL1 TAF7 TAGLN2 TAMM41 TARP TBX21 TCERG1 TGFB1 TGFBR2 TGFBR3
TIMP1 TLE5 TMA7 TMEM123 TMEM50A TMSB10 TNF TOM1 TOMM6 TOMM7 TP53INP2 TRBC1 TRIM28 TRIR TRMT112 TSPYL2 TUBA1B TUBA4A UBA52 UBALD2 UBE2Q2 UHRF2 UQCRB UQCRFS1 UQCRH
USP11 UXT VDAC2 VIM VMA22 VPS52 WAC WASH3P WDR47 WDR82 WHAMM XCL1 XCL2 YBX1 YWHAQ YWHAZ ZAP70 ZBTB2 ZC3H12A ZC3HAV1 ZDHHC20 ZDHHC7 ZFAS1 ZFP36 ZMAT2
ZNF266 ZNF331

Gene list: multiple sclerosis DOID-2377 human GSE16461 sample 584
Study: GSE16461
